Organism: Homo sapiens
Source: Enrichr library LINCS L1000 Chem Pert
Set type: genes differentially expressed after treatment with a drug or compound
Resource: https://clue.io/

Up-regulated or higher (62):
- ABCG1 (ATP binding cassette subfamily G member 1)
- AGR2 (anterior gradient 2, protein disulphide isomerase family member)
- ALDH1A2 (aldehyde dehydrogenase 1 family member A2)
- APLP2 (amyloid beta precursor like protein 2)
- ARHGAP29 (Rho GTPase activating protein 29)
- BASP1 (brain abundant membrane attached signal protein 1)
- BEX1 (brain expressed X-linked 1)
- CAMK2N1 (calcium/calmodulin dependent protein kinase II inhibitor 1)
- CCNG2 (cyclin G2)
- CDC42BPA (CDC42 binding protein kinase alpha)
- CEACAM5 (CEA cell adhesion molecule 5)
- CEACAM6 (CEA cell adhesion molecule 6)
- CHGB (chromogranin B)
- CRYBG1 (crystallin beta-gamma domain containing 1)
- CYTH1 (cytohesin 1)
- DCLK1 (doublecortin like kinase 1)
- DSG2 (desmoglein 2)
- DYNLT3 (dynein light chain Tctex-type 3)
- EAPP (E2F associated phosphoprotein)
- EEF1A2 (eukaryotic translation elongation factor 1 alpha 2)
- EFNA1 (ephrin A1)
- EIF5A (eukaryotic translation initiation factor 5A)
- ELF3 (E74 like ETS transcription factor 3)
- EXPH5 (exophilin 5)
- F13A1 (coagulation factor XIII A chain)
- FOXO3 (forkhead box O3)
- FXYD3 (FXYD domain containing ion transport regulator 3)
- GAS6 (growth arrest specific 6)
- GCLC (glutamate-cysteine ligase catalytic subunit)
- GLUL (glutamate-ammonia ligase)
- GRB7 (growth factor receptor bound protein 7)
- GRN (granulin precursor)
- GSN (gelsolin)
- HBP1 (HMG-box transcription factor 1)
- IFI27 (interferon alpha inducible protein 27)
- KAT6B (lysine acetyltransferase 6B)
- KDM5B (lysine demethylase 5B)
- KRT19 (keratin 19)
- LGALS3BP (galectin 3 binding protein)
- LGALS8 (galectin 8)
- LXN (latexin)
- MAFF (MAF bZIP transcription factor F)
- MAN2A1 (mannosidase alpha class 2A member 1)
- MGLL (monoglyceride lipase)
- NCOA3 (nuclear receptor coactivator 3)
- NEAT1 (nuclear paraspeckle assembly transcript 1)
- OBSL1 (obscurin like cytoskeletal adaptor 1)
- PAM (peptidylglycine alpha-amidating monooxygenase)
- PDCD4 (programmed cell death 4)
- PEG3 (paternally expressed 3)
- PRR7 (proline rich 7, synaptic)
- QPCT (glutaminyl-peptide cyclotransferase)
- RTN2 (reticulon 2)
- S100P (S100 calcium binding protein P)
- SCAMP1 (secretory carrier membrane protein 1)
- SNAP25 (synaptosome associated protein 25)
- SPDEF (SAM pointed domain containing ETS transcription factor)
- ST6GAL1 (ST6 beta-galactoside alpha-2,6-sialyltransferase 1)
- TGM2 (transglutaminase 2)
- TM4SF1 (transmembrane 4 L six family member 1)
- TSPAN4 (tetraspanin 4)
- TXNIP (thioredoxin interacting protein)

Down-regulated or lower (68):
ADM, ANP32E, AURKA, BAG2, BIRC5, BUB1, CALR, CCL2, CCNA2, CDC25A, CDCA3, CDK1, CDK2, CDKN3, CHEK2, CHPT1, DBF4, DCK, DHRS2, DTL, EBP, FGFR3, GAL, GINS2, H4C3,
HLA-B, HLA-C, HLA-DQA1, HOXC6, IL7R, INPP1, INSIG1, KIF14, KIF20A, KRT15, KRT17, KRT5, KRT6A, KRT6B, LBR, LMO4, LRRC59, LYZ, MALT1, MAMLD1, MCM10, MKI67, MYBL2, NAT1, NECTIN3,
NQO2, PBK, PCDH9, PI3, PLK1, POP5, PPIC, RCN2, RFC2, RRM2, SERPINA5, SFN, SPC25, SPON1, SUV39H1, TGFBI, TMEM97, UBE2S

Set: LJP006 SKBR3 24H-QL-X-138-0.37
